CPC015 HT29 6H-gw 7647-10.0
Homo sapiens, Enrichr library LINCS L1000 Chem Pert

Set type: genes differentially expressed after treatment with a drug or compound
Resource: https://clue.io/

Up-regulated or higher (51):
- ATOSB (atos homolog B)
- BBS4 (Bardet-Biedl syndrome 4)
- BMAL1 (basic helix-loop-helix ARNT like 1)
- BNIP3L (BCL2 interacting protein 3 like)
- CAPRIN1 (cell cycle associated protein 1)
- CAPZA2 (capping actin protein of muscle Z-line subunit alpha 2)
- CCDC30 (coiled-coil domain containing 30)
- CD84 (CD84 molecule)
- CEP68 (centrosomal protein 68)
- CHD3 (chromodomain helicase DNA binding protein 3)
- CLCNKB (chloride voltage-gated channel Kb)
- CLU (clusterin)
- COPZ1 (coat protein complex I subunit zeta 1)
- CUL4B (cullin 4B)
- CUL5 (cullin 5)
- DCK (deoxycytidine kinase)
- DECR2 (2,4-dienoyl-CoA reductase 2)
- DNAI2 (dynein axonemal intermediate chain 2)
- DOCK6 (dedicator of cytokinesis 6)
- ELAC2 (elaC ribonuclease Z 2)
- ENSA (endosulfine alpha)
- ETF1 (eukaryotic translation termination factor 1)
- FHL1 (four and a half LIM domains 1)
- GUF1 (GTP binding elongation factor GUF1)
- IBTK (inhibitor of Bruton tyrosine kinase)
- ICAM3 (intercellular adhesion molecule 3)
- IFNA2 (interferon alpha 2)
- IL16 (interleukin 16)
- ITSN2 (intersectin 2)
- KDM6A (lysine demethylase 6A)
- KHSRP (KH-type splicing regulatory protein)
- KIF18B (kinesin family member 18B)
- KLHL20 (kelch like family member 20)
- KRIT1 (KRIT1 ankyrin repeat containing)
- LIMCH1 (LIM and calponin homology domains 1)
- MIA2 (MIA SH3 domain ER export factor 2)
- MSH6 (mutS homolog 6)
- NFIB (nuclear factor I B)
- NFX1 (nuclear transcription factor, X-box binding 1)
- NPR1 (natriuretic peptide receptor 1)
- NPRL3 (NPR3 like, GATOR1 complex subunit)
- NR0B1 (nuclear receptor subfamily 0 group B member 1)
- NR0B2 (nuclear receptor subfamily 0 group B member 2)
- PCBD1 (pterin-4 alpha-carbinolamine dehydratase 1)
- PPP1R7 (protein phosphatase 1 regulatory subunit 7)
- PTK2B (protein tyrosine kinase 2 beta)
- PTPN21 (protein tyrosine phosphatase non-receptor type 21)
- RPL23AP7 (ribosomal protein L23a pseudogene 7)
- SHTN1 (shootin 1)
- SKIC2 (SKI2 subunit of superkiller complex)
- SNHG32 (small nucleolar RNA host gene 32)

Down-regulated or lower (40):
ABHD5, AK2, ALG6, ANK2, AP3S2, APOF, ARHGAP25, ARID3B, ASB8, ASMT, ATP6V0A2, ATXN7L1, AURKA, BTF3P11, CAV2, CCL22, CD33, CLN5, COL2A1, CPSF6, CPT1A, DERA, DICER1, DNAJC16, DNAJC9,
DYNC1LI1, EN1, GATA3, GINS2, GYS1, HADHA, ITGA7, KEAP1, LILRA6, MTCL1, NPRL2, PPP2R5D, RRP1B, TAX1BP1, TLE6
